Compound: spironolactone
Species: Homo sapiens
Database: DSigDB
Evidence: expression signature from Connectivity Map microarrays

Down in HL60 cells (2):
XPOT, CCL2

Up in HL60 cells (2):
BLTP3B, POLR2A
